# Norepinephrine-1.75 mg/kg in Saline-Rat-Heart-5d

Organism: Rattus norvegicus
Source: Enrichr library DrugMatrix
Set type: genes differentially expressed in rat or human cells and tissues after a compound
Resource: https://ntp.niehs.nih.gov/drugmatrix/

Up-regulated or higher (302):
Abcb6 Acta1 Acta2 Adora3 Aif1 Akap4 Akr1a1 Alpk3 Ankmy2 Anp32e Anxa1 Anxa5 Aoc3 Ap1s2 Apoe Arf4 Arl8b Atp2b1 Atp5mc3 Atp6ap2 Baat Bag2 Bag3 Bgn Bri3
Bsg Bzw2 C17h6orf62-ps1 C1qa C1qb C1qc C2 Calm2 Ccdc136 Ccdc80 Ccl6 Cd14 Cd53 Cd63 Cd74 Cdc50a Cdk11bl1 Chrne Cib1 Cisd1 Clec4a3 Clp1 Clu Cnot10 Cnp
Col5a1 Col6a3 Cops4 Cops9 Cryab Csrp3 Cstb Ctsf Ctss Cul3 Cux1-ps1 Cxxc5 Dbil5 Dcn Ddx50 Dennd5a Diaph1 Dkk3 Dlc1 Dock9 Dsp Dstn Dus1l Dusp7 Dync1i2
Dynll1 Dynll2 Ece1 Emc10 Emc3 Etnk1 Fat1 Fbln2 Fcgrt Fhl1 Flna Fundc1 G0s2 G3bp2 Gabarap Gask1b Gbe1 Gda Gfpt2 Gja1 Glod5 Glul Gpc1 Gpnmb Gstm5
Gstp1 Hbs1l Herpud1 Hmga2 Hmgn1 Hmgn3 Hmox1 Hprt1 Hrg Hspa8 Hspb6 Hspb7 Htra1 Htra3 Id1 Id3 Immt Inha Inhbe Inpp5a Ip6k1 Itga7 Itgb1 Itm2c Ivd
Ivns1abp Kank1 Klf4 Klhl41 Pnp Laptm4b Ldb3 Ldha Ldhal1 Lgals3 Lgals3bp Lmod2 LOC100125365 LOC120101643 LOC302085 LOC494529 Loxl1 Lrp1 Lrrc46 Lsp1 Ltap1 Ltbp2 Lyar Lyz2 Map1a
Marchf6 Mfap5 Mfge8 Mgat3 Mgp Mlip Mrfap1 Mrpl16 Mrpl28 Mrps5 Mrps7 Msl1 Myh11 Mylk3 Mypn Ndel1 Ndufa5 Ndufb11 Nedd4 Nfib Nlgn2 Nomo1 Npc2 Npm1 Nr0b2
Obscn Pabir1 Pacc1 Pacsin3 Pcca Pccb Pcolce Pdlim3 Pdp1 Pecr Pfdn1 Pgam1 Pi16 Plat Plbd2 Plin3 Plod2 Plpbp Pmp22 Pnpla2 Pofut2 Popdc2 Postn Ppfibp1 Ppp1cb
Ppp1r9b Ppp2cb Prelid1 Prodh1 Ptgis Ptpn11 Pttg1ip Rab11fip5 Rack1 Rarres2 Rbbp6 Rbm10 Retsat RGD1561181 Rgs2 Rhoa Rhot1 Rnase4 Rpl10 Rpl10a Rpl39 Rpl6 Rps11 Rps15 Rps19
Rps20 Rps8 Rpsa Rrad RT1-Da S100a16 S100a4 Scn7a Sdcbp Sec11a Sec31a Selenow Serf2 Serping1 Sesn1 Sf3b2 Sh3bgr Slc16a1 Slc25a30 Slc25a4 Slc40a1 Slpi Smcp Snw1 Snx3
Snx5 Sorbs1 Sorbs2 Sox18 Sparcl1 Spata6 Spp1 Stat3 Stk10 Sts Sulf2 Sumo3 Tacr1 Tagln Tagln2 Tceal9 Tcp1 Tgm2 Thbs4 Timp2 Tmed10 Tmed9 Tmem176a Tmem50a Tmem50b
Tnc Tns1 Tor1aip1 Tpm2 Tppp3 Tsen34 Tspan3 Tubb4b Txn1 Tyrobp Uba2 Ube2b Ube2z Ubl3 Ucp2 Use1 Vamp5 Vdac2 Vdac3 Vegfa Vim Vmp1 Vps51 Ybx3 Ypel3
Zfc3h1 Zfp36l1

Down-regulated or lower (298):
Ndufb5, Mpc1, Srsf5, Phldb1, Mrpl17, Oxa1l, Txnip, Hnrnpk, Tnni3, Plxnd1, Ibsp, Plpp7, Folr1, Atp5f1a, Timm21, Ndufaf8, Cox10, Kgd4, Nnt, Me3, Coq7, Rd3l, Akt1, Snapin, Slc3a1,
Hopx, Obscn, Tob2, Cidea, Psmd12, Lix1l, Cycs, Phospho1, Cox5a, Hspe1, Eef2, Slc25a3, Penk, Tsc22d4, Ndufa10l1, Fh, Atp5mc1, Rangrf, Sparc, Cox7b, Acadl, Eci3, Mdh2, Ppp2r1b, Coq3,
Fabp4, Adprhl1, Ppp1r14c, Akap1, Mrps18b, Cox17, Prph, Slc25a20, Hacd1, Ltbp4, Gnb1, Pklr, Tpt1, Acss2, Fos, Cox7a2l, Cisd3, Atp5pb, Mrps30, Mtx2, Myl3, Psmg1, Alas2, Cmbl, Mrps23,
Polr2i, Ccng1, Iqsec2, Rpl12, Depp1, Hrc, Tpm1, Mrpl45, Efnb3, Atf3, Rps10, Cpt2, Lynx1, Etfb, Dram2, Cav1, Afg3l2, Sod2, Mrpl41, Nrep, Nptxr, St3gal6, Pdk4, Psmd2, Prp2,
Hcfc1r1, Mrps35, Trap1, Tmem82, Sub1, Tmem126a, Hhatl, Gadd45a, Klf9, Prdx1, Rps17, Pts, Eef1b2, Kpna3, Echs1, Chpt1, Pacsin2, Bola3, Shank3, Dusp8, Ehd4, Mybpc3, Pgk1, Mcrip2, Rps3a,
Dnajc15, Ttc1, Tmcc2, Sod1, Micos10, Nexn, Rpl23, Coa5, Trim63, Ankrd10, Gadd45gip1, Ppargc1a, Fhl2, Arpin, Ndufa3, Pln, Psme1, Pdia3, Hadh, Slc35f5, Uqcrh, Mims1, Ndufv2, Ccdc141, Acsl1,
Timm10, Armc10, Plbd1, Gfm1, Fech, Cyb5b, Aqp7, Nr2f6, Pcbp1, Ndufb8, Abra, Cavin3, Tmem38a, Atp5mf, Tnni3k, Mxd4, Habp4, Crat, Ndufs2, Mrpl42, Hip1r, Rps6, Napa, Ybx1, Fmc1,
Bckdhb, Pck1, Casq2, Stmn1, Tbca, Ndufb10, Lrpprc, Brd2, Xirp1, Rpl32, Kcnt1, Lamtor1, Plpp3, Rgs5, Apln, Atp5po, Psmb3, Ehd2, Sert1, Idh3a, Fahd2a, Mrpl11, Prdx2, Pcsk6, Uqcrc2,
Acaa2, Slc12a7, Atp1b1, Acadm, C20h6orf136, Timm17a, Fbxw5, Acat1, Ifrd1, Suclg1, Acy1, Isca1, Bmal1, Kmt2b, Lmcd1, Macrod1, Trim35, Akt2, Selenop, Rtl8a, Furin, Emc2, Raly, Nipsnap1, Itgb1bp2,
Rpl29, Rab3a, Smad5, Tfrc, Spop, Mmp15, Tnfsf12, Fth1, Ppp1r18, Hspa5, Igfbp5, Pmm2, Etf1, Isg20l1, Card19, Mcee, Vegfb, Alas1, Uqcc1, Psmb7, Psma4, Mdh1, Cox8b, Idh3g, Tmem222,
Cs, Ldhb, Mlycd, Rnf7, Amfr, Uqcc2, Ube2r2, Slc38a2, Ndufb7, Dpp4, Dhrs7c, Acadvl, Tmem65, Dyrk2, Mef2a, Lamp1, Csde1, Btbd1, Araf, Mrpl30, Samm50, Sdhd, Swi5, Gipc2, Ndufaf3,
RGD1565889, Hk1, Ckm, RGD1561117, Nme2, Mccc1, Hao2, Pfkm, Pdk1, Arid2, Qki, Nid2, Tle5, Lamb1, Hadhb, Gypc, Mrps9, Rbpms2, Chchd3, Ran, Parl, Mrps25, Nudt3
